Set: bepridil-1274
Species: Homo sapiens
Database: Harmonizome dataset CMAP Signatures of Differentially Expressed Genes for Small Molecules
Set type: small molecule perturbation
Association: gene-small molecule associations by differential expression of gene following small molecule perturbation
Measurement: gene expression by microarray

Increased expression (99):
- MYO1B (myosin IB)
- ELL2 (elongation factor for RNA polymerase II 2)
- WDR91 (WD repeat domain 91)
- NFKBIL1 (NFKB inhibitor like 1)
- RANBP1 (RAN binding protein 1)
- HABP4 (hyaluronan binding protein 4)
- TET3 (tet methylcytosine dioxygenase 3)
- NECTIN2 (nectin cell adhesion molecule 2)
- LAMA2 (laminin subunit alpha 2)
- PCDHGA8 (protocadherin gamma subfamily A, 8)
- HDAC7 (histone deacetylase 7)
- RBPMS (RNA binding protein, mRNA processing factor)
- PDE4DIP (phosphodiesterase 4D interacting protein)
- CDC14A (cell division cycle 14A)
- NUS1P3 (NUS1 pseudogene 3)
- CDYL (chromodomain Y like)
- OGA (O-GlcNAcase)
- ATAT1 (alpha tubulin acetyltransferase 1)
- KLHL28 (kelch like family member 28)
- TLK1 (tousled like kinase 1)
- RIMS2 (regulating synaptic membrane exocytosis 2)
- UTRN (utrophin)
- ZNF197 (zinc finger protein 197)
- CCNT2 (cyclin T2)
- CDH8 (cadherin 8)
- RIN3 (Ras and Rab interactor 3)
- ATP6V1C1 (ATPase H+ transporting V1 subunit C1)
- EVA1B (eva-1 homolog B)
- CSNK1G1 (casein kinase 1 gamma 1)
- DGCR11 (DiGeorge syndrome critical region gene 11)
- PIK3R1 (phosphoinositide-3-kinase regulatory subunit 1)
- SCAMP1 (secretory carrier membrane protein 1)
- P2RX7 (purinergic receptor P2X 7)
- AP3B1 (adaptor related protein complex 3 subunit beta 1)
- FLNB (filamin B)
- VDAC3 (voltage dependent anion channel 3)
- WDTC1 (WD and tetratricopeptide repeats 1)
- CIAO3 (cytosolic iron-sulfur assembly component 3)
- IGFBP5 (insulin like growth factor binding protein 5)
- PCGF2 (polycomb group ring finger 2)
- CDC42BPA (CDC42 binding protein kinase alpha)
- RUFY3 (RUN and FYVE domain containing 3)
- DLGAP4 (DLG associated protein 4)
- OGFOD2 (2-oxoglutarate and iron dependent oxygenase domain containing 2)
- TSPAN13 (tetraspanin 13)
- MCTP2 (multiple C2 and transmembrane domain containing 2)
- IFT74 (intraflagellar transport 74)
- KMO (kynurenine 3-monooxygenase)
- INF2 (inverted formin 2)
- ELSPBP1 (epididymal sperm binding protein 1)
- GNS (glucosamine (N-acetyl)-6-sulfatase)
- TBXAS1 (thromboxane A synthase 1)
- TSC22D3 (TSC22 domain family member 3)
- SWAP70 (switching B cell complex subunit SWAP70)
- TMEM63A (transmembrane protein 63A)
- SMUG1 (single-strand-selective monofunctional uracil-DNA glycosylase 1)
- ZNF45 (zinc finger protein 45)
- CYLC1 (cylicin 1)
- VSIG10 (V-set and immunoglobulin domain containing 10)
- SCAMP5 (secretory carrier membrane protein 5)
- PIM1 (Pim-1 proto-oncogene, serine/threonine kinase)
- SUGP1 (SURP and G-patch domain containing 1)
- FAM114A1 (family with sequence similarity 114 member A1)
- AKTIP (AKT interacting protein)
- CACNB1 (calcium voltage-gated channel auxiliary subunit beta 1)
- MAP1LC3B (microtubule associated protein 1 light chain 3 beta)
- MTRF1L (mitochondrial translation release factor 1 like)
- RHOD (ras homolog family member D)
- MAN1A1 (mannosidase alpha class 1A member 1)
- HNRNPH1 (heterogeneous nuclear ribonucleoprotein H1)
- PDE8A (phosphodiesterase 8A)
- CDK3 (cyclin dependent kinase 3)
- CENPO (centromere protein O)
- FKBP8 (FKBP prolyl isomerase 8)
- GRSF1 (G-rich RNA sequence binding factor 1)
- PAPPA2 (pappalysin 2)
- MVD (mevalonate diphosphate decarboxylase)
- ZFTRAF1 (zinc finger TRAF-type and ring finger containing 1)
- ZNF133 (zinc finger protein 133)
- RAB3D (RAB3D, member RAS oncogene family)
- MINDY3 (MINDY lysine 48 deubiquitinase 3)
- RGS10 (regulator of G protein signaling 10)
- SLC15A3 (solute carrier family 15 member 3)
- LSM14B (LSM family member 14B)
- TSC22D4 (TSC22 domain family member 4)
- BAD (BCL2 associated agonist of cell death)
- MAP2K7 (mitogen-activated protein kinase kinase 7)
- NRP1 (neuropilin 1)
- PHC1 (polyhomeotic homolog 1)
- BMPR1A (bone morphogenetic protein receptor type 1A)
- LSS (lanosterol synthase)
- TGFBR3 (transforming growth factor beta receptor 3)
- PML (PML nuclear body scaffold)
- IQSEC2 (IQ motif and Sec7 domain ArfGEF 2)
- GK (glycerol kinase)
- GNA13 (G protein subunit alpha 13)
- SULT1A2 (sulfotransferase family 1A member 2)
- FZD7 (frizzled class receptor 7)
- PGGT1B (protein geranylgeranyltransferase type I subunit beta)

Decreased expression (99):
ATAD3A, VPS39, ZNF354A, NOC2L, XPNPEP3, NOD1, NABP2, CAPN15, ZNF37BP, FAM53B, EPHX1, SLC25A22, MAPK12, MTG1, NAA80, ACD, FBXL15, PDSS1, ATP8B1, CCDC88C, GSTZ1, FHL3, IP6K1, SDAD1, METTL8,
TIMM50, SCAMP3, POR, MYO19, IGFLR1, RHBDF2, POLR1G, DOK2, ASTE1, REEP4, RIOK2, N4BP2L2-IT2, THEM6, KYAT1, USP36, SGTA, FLCN, ZNF536, PCID2, ENTPD6, ADA2, NOC4L, RRAS, DPY19L2P2, TESC,
TRIM26, CHKB, CBR1, CCDC86, EOGT, SUV39H1, SPA17, HCAR3, HIVEP3, DEPDC1, RPAP1, AIM2, PARG, ASAP1-IT1, MAFB, LLGL2, SDF2L1, IMPDH1, MMACHC, AMPD2, MTCH2, TERT, FYCO1, NIP7, TMEM158,
ZNF862, SNIP1, STRN4, ARHGEF1, BRIX1, IFT81, RNF123, CDC37L1, CAD, CHST10, TLCD3A, ATAD5, PAGR1, SLC39A1, HP, OR7E37P, RPS6KA4, PTGES2, MCOLN1, SUPT3H, TRIM66, STBD1, PEX26, SREK1IP1
